MGS1195 Murine age2mo heart atria COUP TFII KO v control GSE46496
Mus musculus, Enrichr library SysMyo Muscle Gene Sets

Study: GSE46496
Set type: genes differentially expressed in disease samples or models against controls
Resource: http://sys-myo.rhcloud.com/

Up-regulated or higher (135):
1110002E22Rik, 2310002L09Rik, A630072M18Rik, Abcc9, Ache, Adcy9, Agtr1a, Ap1s2, Apobec2, Asb15, Asb2, Bhlhb9, Cacna1g, Calhm6, Camk1, Camta1, Cenpf, Cox8b, Crip3, Cryba4, Cspg4, Cyp27a1, Cyp4b1, Dip2b, E230013L22Rik,
Eci1, Ehd4, Epb41l4b, Ephb1, Ephx2, Etv5, Exoc3l4, Fam162a, Fam81a, Fblim1, Fbn2, Fbp2, Fgf1, Fgf13, Fgf9, Fhl2, Frem2, Gchfr, Gjc1, Gm11716, Gpd1, Gpr22, Gpr27, Gramd1b, Gsto1,
Guk1, Gxylt2, H4c8, Hfe, Hk1, Hopx, Igfbp7, Irx3, Irx5, Itgb5, Ky, Lbh, Lclat1, Limch1, Lnx1, Lpar3, Lypd8l, Macrod1, Map3k5, Mest, Mettl9, Mfap4, Mfap5, Mov10l1, Mpped2,
Mrpl34, Msrb1, Myh14, Myh7, Myl2, Myl3, Myo10, Nap1l5, Ndnf, Niban1, Nrp1, Nt5e, Osr1, Pacsin3, Parm1, Pex7, Phlda1, Pkib, Pkig, Plet1os, Plin5, Pln, Plxnb2, Pm20d1, Polr1e,
Rbp7, Popdc2, Psca, Pxmp2, Scube2, Sema3a, Septin4, Sertm1, Sgo2a, Sipa1l1, Slc16a1, Slc16a12, Slc25a13, Slc25a34, Slc6a6, Slit2, Slitrk4, Smyd2, Sobp, Sorcs2, Spry1, Svep1, Sybu, Tcp11l2, Tesc,
Thbs4, Timm10, Tmem268, Tmx1, Tnnt1, Tpst1, Trnp1, Tuba8, Uchl1, Zswim7
